Fluvoxamine (maleate)_HS-578T
Homo sapiens, Harmonizome dataset Tahoe Therapeutics Tahoe 100M Perturbation Atlas

Fluvoxamine (maleate) perturbation in HS-578T cell line (Tahoe Therapeutics)

Set type: drug perturbation
Association: gene-drug perturbation associations by differential expression of gene following drug perturbation
Measurement: gene expression by RNA-seq

Increased expression (100):
IGFBP3, VEGFA, CDH13, SPOCK1, NDRG1, PLOD2, HIVEP2, COL6A3, MYH9, FTH1, GBE1, ZSWIM6, JARID2, BNIP3L, EGFR, HSP90B1, PPP1R15A, EEF2, CADM1, COL5A1, KCNMA1, EXT1, FMNL2, GOLGB1, MACF1,
NAV2, NPM1, PICALM, ATF4, HIPK2, PLEC, EFNA5, TRIO, SPTBN1, SFTPA2, BRD2, SRRM2, RND3, PGM3, ERRFI1, TTC3, HDAC9, FNDC3B, ASAP1, HSP90AB1, MMAB, PDIA5, HSPA9, FBN1, CALR,
CTBP2, SFPQ, SON, ATXN1, AGAP1, IGF2BP2, CTNNA1, ENO2, HERPUD1, CHD1, EIF4G1, AHNAK, PPP6R3, ITPR1, PDIA6, RPS3, SEC61A1, RUNX1, SMG1, PTPRM, DNAJC5, ARIH1, HSPA8, NEDD4L, GDI2,
PTPRG, BTBD9, FNIP1, SQSTM1, MYO10, CRIM1, ZNF638, ZBTB38, INTS6, NFE2L1, RB1CC1, HYOU1, TNS1, ASPH, GFPT1, APP, ZCCHC7, KMT2C, NALF1, ETS1, ATP2B4, RPL37A, JUN, SPDYA, ST3GAL1

Decreased expression (100):
FN1, GAPDH, COL1A1, HSPA5, COL1A2, TPM4, PABPC1, VIM, TIMP3, CXCL8, SERPINE1, TFPI, ATP13A3, IER3, TM4SF1, F3, CD44, POSTN, DPYSL3, LTBP1, VCAN, NAMPT, DPYD, LOX, PAPPA,
SPARC, LOXL2, ACTG1, KLF7, LOC112694756, TGFBI, CLIC4, SLC39A14, MAP1B, MARCKS, GNAS, TAPBP, ZNF292, SEMA5A, IL6ST, KPNB1, PDE4D, P4HA2, CAVIN1, PXDN, ITGA5, SRGN, TRAM1, SMAD3, LMAN1,
EHD2, LDHA, RIPK2, SQLE, NPEPPS, ICAM1, CALD1, NFKBIZ, HMGA2, RPLP0, ANXA2, ECE1, TUBB, CD99, NRP1, KMT2E, ANTXR2, TMEM123, KHDRBS1, SBF2, S100A6, HIF1A, PTMA, NREP, RPL8,
PALLD, RAD21, CAPZA1, PRRC1, OSMR, ACTN4, SEPTIN7, BZW1, WASF2, ARHGAP29, TPM2, PARP14, TAX1BP1, SERPINE2, TNFRSF10B, KLF6, HYCC1, PKM, HLA-B, ADAM9, THY1, FRMD4A, RTN4, COPB2, HMGA1
